Set: SA-1459256
Species: Homo sapiens
Database: Enrichr library LINCS L1000 Chem Pert Consensus Sigs
Set type: genes differentially expressed after treatment with a drug or compound
Resource: https://maayanlab.cloud/sigcom-lincs/#/Download

Up-regulated or higher (247):
ABCG2, ACP5, ACTG2, ADAMTS5, ADGRA2, AGR2, AK4, ALDH1A2, AMIGO2, ANXA9, AOC1, APBB2, AQP9, ARRB2, ASCL1, ASNS, ATP11B, BCHE, BCL2A1, BCL3, BSG, C5, CADM1, CALB1, CALML3,
CCL20, CCL5, CCR5, CCR7, CD2, CD248, CD8A, CD8B, CD96, CDC42, CEP57, CHAC1, CHMP4A, CHN1, CHRNA9, CHST2, COL1A2, COL21A1, COL3A1, COL6A2, CPM, CRYBG3, CSAD, CSF2RB, CTSK,
CXCL5, CXCR3, DMXL1, DYNC1I1, EIF1AX, EPHA3, ERP29, ESR1, ESRP1, ESRP2, FABP5, FASTKD3, FBL, FBN2, FCGR3B, FCGRT, FGL1, FKBP9, FLG, FOXF1, FOXO1, FRAT2, FRS2, GALNT6, GANAB,
GLB1L2, GNLY, GPM6B, GPR171, GPR183, GREB1, GYG1, GYPC, GZMA, GZMB, GZMK, HAL, HLA-DQA1, HMG20B, HOMER1, HOXB2, HOXB6, HPGD, ID4, IER2, IGF1, IGFBP2, IGHMBP2, IL17RB, IL2RB,
IL32, IMPA2, ITGA4, ITPA, ITPKB, KAT2B, KCNJ2, KCTD5, KIT, KLK11, KLK13, KRT14, LCP1, LGALS3BP, LGALS8, LIF, LILRA4, LMO4, LRRN3, LSM5, LSP1, LTB, MAN1C1, MAN2B1, MBP,
MDFIC, MEOX2, MFAP2, MFHAS1, MKNK1, MMP12, MMP25, MMP9, MOXD1, MPPED2, MSMB, MSX1, MT1F, MYCN, MYDGF, NANOG, NEFH, NES, NFATC3, NLRP2, NPIPB3, NR1H2, NUCB1, NUDT4, ODC1,
OSR2, OTULINL, P2RX4, P2RY14, PAGE4, PCSK5, PDE4D, PDGFRA, PEG3, PENK, PFN1, PHB2, PHLDA1, PI3, PLBD1, PLCXD1, PLEKHJ1, PLTP, PPDPF, PPIC, PPP1R13B, PPP2R1A, PRF1, PRMT1, PRR5,
PSME3, PTGDS, PTGIS, PTN, PTPRZ1, R3HDM4, RAB11FIP1, RASSF2, RBM4, REX1BD, RGS2, RHOBTB1, RHOH, RIOX2, RLN1, RNASET2, RNF125, ROBO1, RXRA, S100A10, S100A11, S100A12, S100A7, S100P, SELE,
SELL, SELPLG, SEMA4C, SEMA5A, SERPINB4, SERPINF1, SET, SINHCAF, SKAP1, SLC11A2, SLC16A1, SLC38A6, SNRPB, SNRPD2, SNX7, SPINK1, SPINK5, SPON2, SRC, TAGLN2, TARP, TES, TFF3, TGFB3, TGFBR3,
TMED9, TMEM268, TOX3, TPBG, TRIM28, TRMT2B, TSPAN6, TUBB2A, UBE2M, WFDC1, WFDC2, WWTR1, XCL1, YWHAE, ZFX, ZNF134, ZNF419, ZNF432, ZNF551, ZNF586, ZNF587, ZNF589

Down-regulated or lower (243):
CAST AXL CYP1B1 DSE STN1 LBP HYAL1 INHBA SLC1A1 TCEA2 EMP1 SCD MARCKS DHRS2 BMI1 ARMCX1 PIP4K2B NPTX2 KTN1 CTNND1 ALOX5 DUSP4 FABP4 STUB1 WIPI1
MEF2C CCN1 VPREB3 TNNT1 CLCN3 CTNNAL1 PSMD10 COL10A1 SLPI CD55 DDIT4 PSMD2 GREM1 REEP1 HMOX1 TM4SF1 LIMS1 AGT SERPINE2 FMO2 TNFRSF17 G0S2 SH3BGRL RTN4 PXDN
AKR1C3 CAPN2 OSBPL3 DNAJC6 LMO2 KRT15 AKR1C1 HOOK2 PLA2G4C NT5E DGKD PRKD3 HCFC1R1 SRGN KIF5B SCGB2A2 NUAK1 TSPAN7 RANBP2 TMEM243 BEX1 PRPF40A RBM34 CRISP3 CDC7
ABCC1 EAPP DUSP1 NEFM MCFD2 CCN2 AKR1B10 ARHGEF3 KLF9 ITPRID2 SIPA1L1 C3 TUBA4A AREG ASPH PIGP PDP1 PARP2 TMT1A PLK2 HBB ICAM2 FKBP5 SERPINA1 VAMP8
ETS2 BAZ2B ASAP2 PTTG1IP ZDHHC11 TXNDC9 RTN1 MAFB FHL1 UGT2B28 ADIRF IGFBP5 RBKS KRT7 ATF3 SFTPD MET DNAJB4 CHST15 MBD2 SYT17 SHOC2 SCPEP1 AHR SERPINB9
ECM1 NNMT LYL1 DPYSL2 SERPINB5 CBR4 EGF TOB1 PLAT DEPP1 SWAP70 CHGA NEBL JCHAIN ACSL1 IFI16 BTG3 RGCC TCEAL9 SDC1 UBQLN2 HIGD1A ALCAM HPCAL1 METRN
BLNK PIP CHMP5 GPX3 PODXL MAP7 SEC14L1 ARHGAP29 MBOAT2 DST PALLD SLC25A4 SGK1 ADD3 TSPYL5 F2RL1 CLIC4 BEX4 TMEM255A IFI30 MFAP5 RBM15B CD40 L1CAM PSMB3
PFKP DHCR24 AKR1C2 COL11A1 ST6GALNAC5 NTRK2 POU2AF1 LIMCH1 ADGRF5 TP53I3 ADH1B NDUFAF3 F13A1 TBC1D31 MRPL33 GALNT3 PRSS3 ARHGEF10 PRKAR2B GRIA2 LTF SLC2A5 NPY1R CCP110 GPRC5A
DNASE1L1 CSRP1 SLC37A4 MSMO1 ADCY9 PAN2 C2CD2 BAZ1A SEMA3F PSCA RGS5 GNAS CUTC KRT19 AKR1B1 MSLN HOXC6 CLGN NFE2L2 IER5 TTC3 NRGN HSPH1 GABBR2 SHC1
RNF103 SPOCK1 BGN PSD3 KCNK12 GPX1 EREG KLHL2 DNMT1 ARMCX3 RGS4 CDA MAP3K5 SUN1 ABAT HLA-DQB1 UAP1 CX3CR1
